Set: CPC014 PHH 24H-BRD-A11702965-10.0
Species: Homo sapiens
Database: Enrichr library LINCS L1000 Chem Pert
Set type: genes differentially expressed after treatment with a drug or compound
Resource: https://clue.io/

Up-regulated or higher (77):
ABCB6, ADCY2, ADRB3, ALG8, ALOX5AP, AMACR, ANAPC5, APBB2, ARL2BP, ASF1B, ATP2A3, ATP8A2, BBS10, BFSP2, BIN3, BMP3, C6orf15, CDV3, COPZ1, CPNE6, CUL3, DCAF8, DPT, GABBR2, HAX1,
HBB, HNMT, IL12A, IL13RA1, ITFG2, KBTBD11, LAMA2, LDB3, LGR4, LIMK2, LMX1B, LSM14A, MACIR, MAPKBP1, MFNG, MOCS2, MRPL24, NALF2, NEDD4L, NPAS1, NPAS2, NPR2, NPR3, NR0B1, NRF1,
P2RY14, PARD3, POLR1HASP, PRR16, PRUNE1, PTPN6, RAB11FIP2, RAB3GAP2, RAE1, SPICE1, THAP11, UCP3, ULK2, ZNF783, ZNF839, ZNF84, ZNF93, ZNHIT1, ZNHIT2, ZNRF4, ZP2, ZPBP, ZRSR2, ZSCAN12, ZSCAN16,
ZYX, ZZEF1

Down-regulated or lower (105):
PAK6 KIR3DX1 VPS28 OXA1L PTGER4 ERGIC3 HFE ZNF821 RAI14 FADS3 HOOK1 ATP6V0E2 CD40 AOX1 DNM1 SCP2 LMNA ADSS2 LOC644450 ASGR2 KDR MRPS2 JADE2 HHEX ASCL1
APOE PLS1 EVL PSMC6 COL8A1 APBA2 XK RASGRP2 STAT5B COL11A2 RHOA FKSG49 DUX1 ATP9A ZNF232 RETREG2 CGGBP1 DHRS2 MOG UBE3B ARPC2 DDX19A ERAP1 EP300 SHTN1
CLN3 CRB1 NRIP1 CFAP410 AMPD3 PSMD2 CNNM1 CDX4 CETN3 CDK1 CD81 NAXD BNC2 CEBPE AASDHPPT ASPH CFH ATOSB ATG12 ADCYAP1 LOC339290 CCL18 IL21R TICAM1 CACYBP
TMEM258 ANXA11 CIAO3 TMEM230 COQ8A CHN2 LINC01565 CR2 LHCGR BTBD3 APOC1 CACNA2D2 DPM2 CSPG5 EMX1 BDH2 CDC14B CUTA EGR4 APEH ITGA2 FAM163A CENPC P2RY13 METRN
ARID5B ENPP1 NXT1 EML3 CERS4
